Perturbed factor: MYCN (DataSet_01_296)
Species: Homo sapiens
Database: KnockTF
Method: differential expression after knockdown or knockout of a transcription factor or cofactor; direction is not given

Most changed genes, in the source's order (500):
MYC, TAF4B, FZD5, SYNGR3, MT2A, HTR2B, MT1X, TMEM45A, ENTPD3, TP53INP1, MLKL, TP53INP2, SLC16A9, HMGN5, FNDC5, SLC35F2, PLPP4, LPAR3, LTK, KLF15, MT1H, MIGA1, NACAD, OPTN, IRF9,
POLR3G, SDC1, CCDC86, CLIP3, FAM30A, RHOC, H2AC6, UXS1, MT1F, NT5E, CD55, SEMA3E, ANO3, TGFB1I1, BOK, DBH, RIN2, LOC100272217, NEDD4, CLIC3, CORO2B, MT1G, SLCO4A1, STRADB, SLC46A3,
GEMIN5, HK2, SLC35D2, HEATR5A, SLITRK5, CHRM1, H4C8, CDKN1A, PLK2, LYAR, EXOSC5, H2BC21, E2F5, SLC16A1, DKK3, SLC39A8, H3C6, MTAP, NOP16, SLC44A3, EPB41L5, MFSD6, ITGA1, PAK1IP1, FKBP1B,
PIPOX, PRSS12, SLC38A11, DDAH2, KLHDC8B, MRTO4, ALDH5A1, NDUFAF2, SCN3A, CCDC34, ARMC9, CHEK2, FJX1, RDH10, DNAAF9, PPTC7, SLC7A5, BID, PEAR1, PLEKHA2, SLC18A3, NTRK1, DCAF4, DHX33, RRS1,
RRAS, APH1B, OLFML3, APLNR, SERINC5, SLC66A3, SUSD4, KITLG, PIGW, PEX39, GPR155, CRYGD, BCL11A, COTL1, DDX10, APOBEC3B, POLR1G, EIF5B, EGR1, SLC7A2, HOMER1, RRP9, NLE1, DUSP6, DLEU1,
SLC18A2, KAT2B, PUS1, CCR10, MINDY2, LOH12CR2, PLXNA2, PTPRR, TP53I3, H2AC8, FERMT3, H2BC4, PUS7, LDB2, ARL9, TECPR2, BAALC, SHC1, MITF, COQ8A, HYAL1, SPRY1, DDN, SNN, S100A10,
TOP1MT, LPCAT1, DUSP5, CADM2, SERTAD4, VPS4B, MTHFD2, EDEM1, HSPB1, URB2, RBKS, ABHD5, KLHDC9, SLC18A1, INSM1, GAB2, ZBTB4, PSAT1, PSMG1, GALNT14, BOD1, MCHR1, KIF2A, NOX3, TEX15,
PDZRN3, NOLC1, ABAT, DEPDC1, TDG, NOP14, IFI35, ARHGEF40, JUP, GUCA1A, NOC3L, NUFIP1, ASL, ECE2, IPO4, PUM3, PFAS, ADGRA3, CBX6, NAA15, GLCE, TRIM36, TSPAN31, ZNF610, MAT2B,
TIFA, RABEPK, DCTPP1, PPARGC1B, SUV39H2, MYB, TMEM38B, WDR47, PPRC1, CAB39L, SLC19A2, DEPDC1B, ITGA4, FABP5, STXBP5, KLF2, LGALS1, DCX, ALDH18A1, CHRNB4, DNASE1L1, MAGI2, RNF138, SRM, FGF2,
METTL1, NETO2, NAMPT, NUP54, IMP4, PDE1C, ILK, BDKRB2, TDRD7, ANTXR2, XIAP, ACTL8, LOC284648, VWA5A, GPC1, RILPL2, CSGALNACT2, NOL10, ADISSP, PLEKHA1, IMPA2, LCORL, FKBP4, PBLD, P2RX5,
LMBR1L, EIF4EBP1, SLC6A2, PRNP, RASD1, KLHL21, CBLN1, ATP6V1G2, STRA6, SH2B3, GNG11, IFRD2, CAPN5, S100A16, RPP40, NAGK, SLC22A4, TWNK, RAI14, PNP, METRNL, B3GNT8, C14orf132, RBM4, PDGFRL,
RNF38, TXLNG, CCDC138, IGDCC3, PHF10, BEX2, MSRB2, CD2AP, EHHADH, KDSR, PHOX2A, C7, TMEM121B, SGCB, GCAT, IL12A, NAT10, SLC7A6, GOLM2, POPDC2, MRE11, RSL1D1, DHRS1, SLCO5A1, ATP2B4,
JAG2, CROT, POLR1E, EDNRB, NDP, CDH2, RIMBP2, FXN, OCRL, TMEM100, TIMP2, RNF19A, S100A11, CD320, CDCA7L, WDR46, UBE2E2, RGS10, TOX2, GFOD1, NUDT15, FRAT2, ECPAS, ZNF630, TRIB1,
USP35, AKAP1, S100B, H2BC5, ABCA12, TNFRSF1B, EPCAM, HTR2C, HPDL, CHST11, SOSTDC1, MAP1B, SYT11, EBPL, TGIF2, TPPP3, MND1, ZNRF3, DCHS1, MAFF, STC2, SCARB1, MYADM, RELL1, CTH,
NOP2, CSRP2, DISP2, UBE2G1, PPIF, PRR16, RPL22L1, CTBS, PTDSS1, H1-2, PNO1, CRIP1, TRAPPC1, MNX1, MAPK11, UBE2E1, FAM117B, CDS2, BLVRB, S100A2, RET, ATF3, TGFB1, POLR2E, CTNNA2,
CPT1A, TNFRSF12A, PLCD4, BAG2, SGSH, LASP1, LGALS3, RND3, WBP2NL, PPEF1, RCL1, NR2C2AP, POLR3K, ACP2, WDR77, GMCL1, SUSD1, TSEN2, HGSNAT, FNDC3A, QSER1, ENOPH1, DPY19L2, LOC646762, TXNDC12,
CEMIP2, MCRIP2, DPP6, UNG, PPP1R13B, DNAJC12, CCDC136, NPM3, LMNA, LMAN1, ZDHHC12, RASL10B, ELAVL4, CTSO, RPIA, GRPEL1, PPFIBP2, TTLL12, RNASEL, DENND5B, TMEM123, EEF1E1, NRARP, CAST, LPGAT1,
CHRNB1, CMTM8, DDX21, DENR, ACSL4, YPEL3, NIPA1, FKBP11, MICALL1, TUBB2A, NICN1, NIPSNAP3A, ZFP90, SGK1, ENAH, GPC6, TM7SF2, UNC80, PA2G4, ARHGAP26, NOL4, CAPNS1, MT1E, NTHL1, CACNA2D3,
SOS2, LRP10, GEMIN4, WRN, TAGLN2, NOL6, PNRC1, TMOD2, GPATCH4, C5, MDN1, RAB12, H4C9, AQP11, THNSL1, KCNK7, LRRC4C, PAK2, TOMM34, TMEM187, CD9, IMPDH2, IER3, FGF20, NES,
PAICS, SAMD13, GPR22, DDX46, STYX, REXO2, DBF4, NKAIN1, ZNRF2, NF2, SHROOM4, COX5B, GSTO1, ROGDI, DENND1B, QTRT1, RAB22A, HES1, SMPD1, C15orf61, SLC16A6, FKBP14, TAPBPL, POLR1C, TMEM97
